# CPC001 PC3 24H-taxol-10.0

Organism: Homo sapiens
Source: Enrichr library LINCS L1000 Chem Pert
Set type: genes differentially expressed after treatment with a drug or compound
Resource: https://clue.io/

Up-regulated or higher (30):
- DOCK6 (dedicator of cytokinesis 6)
- ADH5 (alcohol dehydrogenase 5 (class III), chi polypeptide)
- KLHL9 (kelch like family member 9)
- COPZ1 (coat protein complex I subunit zeta 1)
- UBE2C (ubiquitin conjugating enzyme E2 C)
- CCHCR1 (coiled-coil alpha-helical rod protein 1)
- HEMK1 (HemK methyltransferase 1, mitochondrial release factors N(5)-glutamine)
- PNP (purine nucleoside phosphorylase)
- P4HA2 (prolyl 4-hydroxylase subunit alpha 2)
- DYRK1B (dual specificity tyrosine phosphorylation regulated kinase 1B)
- MTMR7 (myotubularin related protein 7)
- EMC7 (ER membrane protein complex subunit 7)
- EPN2 (epsin 2)
- MAPKBP1 (mitogen-activated protein kinase binding protein 1)
- ADAM17 (ADAM metallopeptidase domain 17)
- ACAA2 (acetyl-CoA acyltransferase 2)
- ERG (ETS transcription factor ERG)
- CEP104 (centrosomal protein 104)
- TRMT5 (tRNA methyltransferase 5)
- PRC1 (protein regulator of cytokinesis 1)
- ADCYAP1 (adenylate cyclase activating polypeptide 1)
- SMYD3 (SET and MYND domain containing 3)
- EI24 (EI24 autophagy associated transmembrane protein)
- RNF19A (ring finger protein 19A, RBR E3 ubiquitin protein ligase)
- LHX1 (LIM homeobox 1)
- PHKB (phosphorylase kinase regulatory subunit beta)
- ZNF512B (zinc finger protein 512B)
- CLCNKB (chloride voltage-gated channel Kb)
- ABCD3 (ATP binding cassette subfamily D member 3)
- IL6ST (interleukin 6 cytokine family signal transducer)

Down-regulated or lower (40):
ACTB, ADGRE3, AMD1, APBB2, BABAM2, BLK, BNC2, BRCA2, CES3, CHN2, CHRNA4, CLDN11, CLTC, COLGALT2, CYFIP2, DICER1, DUSP3, EGFR, EIF4EBP1, FOLH1, GAP43, GAPDH, GNAS, HFE, HSPH1,
IL22RA1, LSR, MBNL2, MELK, MYL9, NENF, PIP4K2B, RAB27A, RUVBL1, STK25, SYPL1, TDRD3, TM9SF3, TMEM267, TP53BP2
